# NCAN

Organism: Homo sapiens
Source: CM4AI KOLF21J CRISPRi Gene Perturbation Atlas, Harmonizome

Up-regulated genes (223):
ADCY1, ADGRG7, ADRB3, ALAS2, ALOX15B, ANXA10, APEH, APMAP, APOBEC3A, AQP7, ARHGAP36, ARHGEF10L, ARMS2, ASCC3, ATP10B, ATP6V1G1, ATXN7L2, ATXN7L3B, BATF, BCL2A1, BHMT, BOLL, BPIFB4, BRINP3, BTNL3,
BTNL9, C12orf71, C1orf94, C1QL2, C2CD4A, CACNA1F, CACNA1S, CALML6, CALR3, CAMK2A, CAPN11, CASQ2, CATSPER1, CBY2, CCDC195, CCL27, CD300E, CDC20B, CEACAM5, CES2, CFHR4, CLDN14, CLEC7A, CLNS1A, COL15A1,
COL19A1, CORO6, CORT, COX8C, CPA2, CRYGB, CTRB1, CTSF, CTXND1, CYTH3, DIS3, DMRT1, DNAAF4, DOCK8, DPF3, DPRX, DQX1, DRC7, DYRK1A, EBP, EFCAB13, EHF, EPHA5, ETDA, EXTL1,
F2, FBXO40, FCER1G, FCGR3B, FCHSD2, FITM1, FMR1NB, FOXI2, FSBP, GAGE10, GALP, GAST, GDF6, GDF9, GFRAL, GGT6, GIMAP4, GLB1L, GLYATL3, GMPR2, GOLGA8T, GPR19, GPR61, GRIN2D, GRXCR1,
GSC, GSPT1, H1-5, HBM, HNF1A, IL2RA, IL5RA, ISLR, ITGB3, IZUMO4, KCNK3, KCNS2, KIAA1549, KLF14, KRT3, LAMP5, LCT, LGALS7B, LHFPL1, LMNTD2, LOC124906892, LSR, LY6G6D, LY86, MAGIX,
MAP1LC3C, MFGE8, MGAM2, MMP20, MS4A12, MSR1, MYL5, MYO1G, MYOM2, NAA80, NAB2, NAT2, NDST1, NDST4, NLGN1, NRN1L, NTRK1, NUP54, OR13A1, OR2AG1, OR4M2, PAX6, PCDH20, PCDH8, PCDHGA9,
PDCD1, PECR, PEPD, PF4V1, PGM5, PLB1, PLPP7, POGK, POU5F2, PPIA, PRB1, PROCR, PRSS54, PSCA, PTGFRN, PTPN7, RBM7, RIIAD1, RLBP1, RPL35A, RSPO3, S100A3, SBNO2, SCG2, SCN3B,
SELP, SFTPB, SH2D6, SHE, SHMT2, SLC18A3, SLC29A4, SLC37A2, SLC6A7, SLURP1, SMIM35, SMPX, SRF, STX2, SURF2, SYNGR4, TAS2R1, TBATA, TBPL1, TC2N, TEX13C, TMED4, TMEM191C, TMEM275, TMIGD2,
TOMM20L, TOP2B, TPPP2, TSHZ1, TSLIG3B, TSSK6, TTC36, UBXN10, UPK1A, UPK3B, USP50, VASH2, VCX2, VN1R1, VSIR, VWA3A, WDR87, XKRX, ZFPL1, ZNF18, ZNF417, ZNF556, ZNF710
